# CRCGN017_MCF10A.TP53.M_24H:I05

Organism: Homo sapiens
Source: Harmonizome dataset Carcinogenome Chemical Perturbation Carcinogenicity Signatures
Set type: small molecule perturbation
Association: gene-small molecule perturbation associations by differential expression of gene following small molecule perturbation
Measurement: gene expression by L1000 assay

isoniazid 33.43 um perturbation at 24 h in MCF10A.TP53.M (Carcinogenome)

Increased expression (13):
CCP110 ACAA1 TXNL4B IGHMBP2 TGFBR2 TBC1D31 HERC6 EGF PLSCR3 SLC25A13 TPD52L2 TIMM17B RBP4

Decreased expression (7):
- C2CD5 (C2 calcium dependent domain containing 5)
- HMG20B (high mobility group 20B)
- SCYL3 (SCY1 like pseudokinase 3)
- TM9SF2 (transmembrane 9 superfamily member 2)
- HIF1A (hypoxia inducible factor 1 subunit alpha)
- SLC7A5 (solute carrier family 7 member 5)
- KRT14 (keratin 14)
